Experiment: E2F1 SHRNA NKI HUMAN GSE95304 RNASEQ DOWN
Species: Homo sapiens
Database: ChEA3 benchmark signatures
Content: genes that go down after a single transcription factor is knocked out, knocked down or overexpressed (GEO study)

Genes (118):
- ACTG1 (actin gamma 1)
- ADAMTS1 (ADAM metallopeptidase with thrombospondin type 1 motif 1)
- AGO2 (argonaute RISC catalytic component 2)
- AHNAK (AHNAK nucleoprotein)
- AKAP12 (A-kinase anchoring protein 12)
- ANXA2 (annexin A2)
- ARF3 (ARF GTPase 3)
- ARMCX2 (armadillo repeat containing X-linked 2)
- ASNS (asparagine synthetase (glutamine-hydrolyzing))
- ATF4 (activating transcription factor 4)
- CCT2 (chaperonin containing TCP1 subunit 2)
- CD59 (CD59 molecule (CD59 blood group))
- CD63 (CD63 molecule)
- CLIC4 (CLIC family member 4)
- DDIT4 (DNA damage inducible transcript 4)
- DDX21 (DExD-box helicase 21)
- DNAJB1 (DnaJ heat shock protein family (Hsp40) member B1)
- DYNC1H1 (dynein cytoplasmic 1 heavy chain 1)
- EEF1A1 (eukaryotic translation elongation factor 1 alpha 1)
- EIF1 (eukaryotic translation initiation factor 1)
- EMP1 (epithelial membrane protein 1)
- ENO1 (enolase 1)
- ERP29 (endoplasmic reticulum protein 29)
- FTH1 (ferritin heavy chain 1)
- GANAB (glucosidase II alpha subunit)
- GMFB (glia maturation factor beta)
- H1-0 (H1.0 linker histone)
- HACD3 (3-hydroxyacyl-CoA dehydratase 3)
- HMGN2 (high mobility group nucleosomal binding domain 2)
- HSP90AA1 (heat shock protein 90 alpha family class A member 1)
- HSP90AB1 (heat shock protein 90 alpha family class B member 1)
- HSP90B1 (heat shock protein 90 beta family member 1)
- HSPA1B (heat shock protein family A (Hsp70) member 1B)
- HSPA5 (heat shock protein family A (Hsp70) member 5)
- HSPA8 (heat shock protein family A (Hsp70) member 8)
- HSPD1 (heat shock protein family D (Hsp60) member 1)
- IGFBP4 (insulin like growth factor binding protein 4)
- KLF6 (KLF transcription factor 6)
- LDHA (lactate dehydrogenase A)
- LDHB (lactate dehydrogenase B)
- LGALS1 (galectin 1)
- LMNA (lamin A/C)
- MAP1B (microtubule associated protein 1B)
- MARCKSL1 (MARCKS like 1)
- MT-CO1 (mitochondrially encoded cytochrome c oxidase I)
- MT-CO3 (mitochondrially encoded cytochrome c oxidase III)
- MTCH1 (mitochondrial carrier 1)
- MYADM (myeloid associated differentiation marker)
- NAMPT (nicotinamide phosphoribosyltransferase)
- NAMPTP1 (nicotinamide phosphoribosyltransferase pseudogene 1)
- NEDD8 (NEDD8 ubiquitin like modifier)
- NME2 (NME/NM23 nucleoside diphosphate kinase 2)
- NOLC1 (nucleolar and coiled-body phosphoprotein 1)
- PAICS (phosphoribosylaminoimidazole carboxylase and phosphoribosylaminoimidazolesuccinocarboxamide synthase)
- PHLDA1 (pleckstrin homology like domain family A member 1)
- PLEKHB2 (pleckstrin homology domain containing B2)
- PPIA (peptidylprolyl isomerase A)
- PRMT1 (protein arginine methyltransferase 1)
- PSAT1 (phosphoserine aminotransferase 1)
- PTGS2 (prostaglandin-endoperoxide synthase 2)
- RCC2 (regulator of chromosome condensation 2)
- RND3 (Rho family GTPase 3)
- RPL12 (ribosomal protein L12)
- RPL13A (ribosomal protein L13a)
- RPL15 (ribosomal protein L15)
- RPL19 (ribosomal protein L19)
- RPL23 (ribosomal protein L23)
- RPL26 (ribosomal protein L26)
- RPL27 (ribosomal protein L27)
- RPL28 (ribosomal protein L28)
- RPL3 (ribosomal protein L3)
- RPL35 (ribosomal protein L35)
- RPL37 (ribosomal protein L37)
- RPL37A (ribosomal protein L37a)
- RPL39 (ribosomal protein L39)
- RPL41 (ribosomal protein L41)
- RPL5 (ribosomal protein L5)
- RPL6 (ribosomal protein L6)
- RPL7A (ribosomal protein L7a)
- RPL8 (ribosomal protein L8)
- RPL9P8 (ribosomal protein L9 pseudogene 8)
- RPLP0 (ribosomal protein lateral stalk subunit P0)
- RPLP1 (ribosomal protein lateral stalk subunit P1)
- RPS16 (ribosomal protein S16)
- RPS17 (ribosomal protein S17)
- RPS18 (ribosomal protein S18)
- RPS2 (ribosomal protein S2)
- RPS21 (ribosomal protein S21)
- RPS23 (ribosomal protein S23)
- RPS25 (ribosomal protein S25)
- RPS3 (ribosomal protein S3)
- RPS4X (ribosomal protein S4 X-linked)
- RPS5 (ribosomal protein S5)
- RTN4 (reticulon 4)
- S100A6 (S100 calcium binding protein A6)
- SGPL1 (sphingosine-1-phosphate lyase 1)
- SLC22A5 (solute carrier family 22 member 5)
- SLC25A21 (solute carrier family 25 member 21)
- SLC3A2 (solute carrier family 3 member 2)
- SLC7A11 (solute carrier family 7 member 11)
- SLC7A5 (solute carrier family 7 member 5)
- SPRY2 (sprouty RTK signaling antagonist 2)
- STC1 (stanniocalcin 1)
- TGM2 (transglutaminase 2)
- THBD (thrombomodulin)
- TMBIM6 (transmembrane BAX inhibitor motif containing 6)
- TMSB10 (thymosin beta 10)
- TMSB4X (thymosin beta 4 X-linked)
- TPM3 (tropomyosin 3)
- TPT1 (tumor protein, translationally-controlled 1)
- TRMT112 (tRNA methyltransferase activator subunit 11-2)
- TSC22D1 (TSC22 domain family member 1)
- TUBA1A (tubulin alpha 1a)
- TUBA1B (tubulin alpha 1b)
- TUBA1C (tubulin alpha 1c)
- TUBB2A (tubulin beta 2A class IIa)
- UBB (ubiquitin B)
- WDR1 (WD repeat domain 1)
